Set: BRD-K58787433
Species: Homo sapiens
Database: Harmonizome dataset LINCS L1000 CMAP Chemical Perturbation Consensus Signatures
Set type: small molecule perturbation
Association: gene-small molecule associations by differential expression of gene following small molecule perturbation
Measurement: gene expression by L1000 assay

Increased expression (323):
GNRHR, COPS6, STMN3, FUT1, PHF24, HMGCL, TPX2, SPAG7, UTS2, U2AF1, PSMC3, TNNT1, BLTP2, PRPF31, HEY2, BAG1, XRCC1, CCHCR1, PCK2, PCBP4, GAA, SDF4, MVP, PCDHA2, LMNB2,
GBF1, CD226, DNM1, PLEKHA4, ANKRD36BP2, ATP8B3, POFUT1, AMH, ABI2, BIN1, MS4A2, RAD21L1, HIRIP3, AANAT, PCYT1A, P3H3, EPHA7, SH2D2A, DNAJC7, MRM1, ZBTB33, H2BC9, PSMC5, FASTKD4, CUEDC2,
ISYNA1, KDM8, USP5, TNNC1, THTPA, ATN1, PIWIL1, NELFE, RBMY2FP, IMPG1, HDC, VARS1, MGAT5, MSX2, STX11, LIG1, DDX56, BUB1, TAS2R7, EPN1, SYMPK, SYNPO2L, GP6, SMG9, TRIM48,
PAK4, SNRPA, MECR, ZBTB7C, ADGRV1, DDAH2, SOHLH2, GSTZ1, B4GALT7, GP2, SUGP1, LY6G6D, POLD2, POU1F1, ZNF391, SLC52A1, NDUFA10, ENO3, PMVK, CAPNS1, AURKB, MORC1, GAGE1, ZNF155, DCAF1,
MXD1, CNTN6, RPL3, ADCYAP1R1, ACP2, OR1D2, OTOF, PRPF6, VENTXP1, TEDC2, CASS4, ZNF157, RUVBL2, FGF23, APEH, TMEM39B, TMED9, POLD1, SPHK2, TROAP, ATXN2L, SIGLEC6, ST3GAL2, TSR3, ASCL2,
APLP1, IL12B, FBXO22, GBA1LP, PCDHA6, H2BC11, SNX17, HTATSF1, FDXR, SLAMF7, ZNF446, EEF1D, TCF25, MMS19, RTEL1, TDP1, MAST1, USH1C, CRNN, GPKOW, ZSCAN2, CALM3, FANCC, GAMT, CIB2,
EXOSC1, MPIG6B, DHX30, ABLIM3, WDR13, ULBP1, CTNNA1, DDOST, ACTMAP, GANAB, MPDU1, NEUROG3, GSS, RBM15B, PACS2, IL5, KCNK15, DHX38, STAMBPL1, SLC12A4, ANXA6, TFF1, BPESC1, MYL3, SSTR4,
MROH9, LMAN2, LFNG, NFKBIL1, DECR2, FSHB, NUCB2, SEC14L5, BIRC5, MAP4, PRORP, EFNA1, SH3BP1, ASMTL-AS1, PRY, PSAP, PDCD11, WNT6, MAPK8IP1, NT5DC2, PSMD1, H2BC14, SIGLEC5, PCDHB8, SLC25A21,
SLC25A31, DTYMK, NTN3, LTBP4, MAGEB3, CDK5RAP2, ANO2, MMP26, RPL11, ENPEP, SEMA3B, IMPG2, RNF208, CARTPT, PCDHB11, ZNF428, BCORL1, PCDHGB6, ERCC2, P2RX4, MAP2K2, GTF2H4, DAG1, LHPP, SPO11,
ADAM3A, IL33R, PRKCG, MMP10, TRPC4AP, SNRNP40, SIL1, PRICKLE3, CCDC57, SAP30BP, CSHL1, PLPPR3, SCNN1D, LMX1B, BMS1, KIF15, RNF32, TNNT3, CDC37, MPPED1, TEX12, HS1BP3, CDT1, MIA2, FKBPL,
AGPAT1, GATB, TSEN34, PRKAG1, PLEKHJ1, RACK1, KCNG2, PBX2P1, CDH12, BTN2A3P, BRSK2, KIFC1, ARPC1A, POLA2, ZNF219, TCEA2, HNRNPA3P1, OR1A1, FAM149B1, ARL6IP4, ZNF324B, ATP1B4, F2RL2, CALCB, EDEM2,
TRAF2, IL17B, TNNI1, ENTPD2, SEC24C, FOXL2, GPR107, PAX2, NCAPH, EMD, CTC1, HCFC1R1, FFAR3, H2BC17, GPN2, FES, CBARP, PKD1L1-AS1, PKN1, KCNQ2, RPAP1, SFTPC, CCT7, ROS1, TMEM176A,
PPEF2, EIF2B2, GARNL3, RIPPLY3, ACTA1, HCFC1, PPP2R1A, PSG6, NUDCD3, RUVBL1, ARHGAP35, CBFA2T3, ADH7, SFTPD, PAOX, TUBB1, KDELR1, ENTREP3, PCDHB12, CABP5, NCR1, MXD3, SUPT6H

Decreased expression (185):
NAA50, RAP1A, EIF1AX, PANK3, RNF19A, LBH, PUM2, LINC00667, MTMR9, MYL12B, ABCA1, SLC16A10, G3BP1, ISCA1, AGFG2, COL11A1, TSC22D2, TRIB1, SMC3, CROT, SGMS1, UBE2B, POLR1D, JAG1, LGALS3,
LY96, ACTR2, STAM2, HADHB, SDCBP, DENR, SMURF2, RAD21, POLR2K, GMNN, ABI1, OTUD4, EGR1, USP33, ZNF654, GTF2H2B, SH2D1A, GOLPH3, OSBPL8, SLBP, NEDD4L, XPO7, HS3ST3A1, STEAP1, CNTN1,
SNRPG, SOAT1, CKS2, SLC25A17, THBS2, GNA12, LOC155060, ZBTB24, NEIL1, GPRASP1, PAN2, TSPYL1, CD9, GLS, TRIB2, AFP, ZZZ3, PLAU, MED23, SERINC5, AMPD3, PCMTD2, C1D, LDLRAD4, ZNF267,
SLC39A14, ATP10D, NOL4, RLIG1, BCL10, ABHD3, RSBN1, BMAL1, TMEM14B, IDS, PPM1B, ODAM, NUP153, CASD1, TSPYL5, SNAI2, TM4SF1, LEMD3, ZCCHC2, PHLDA2, RPL37A, USP36, AVIL, DPYSL3, RORA,
ANKRD12, NDUFA5, ADARB1, VEZF1, ARL6IP1, DHX40, BNIP3L, NOX4, SETD6, RGS16, ARL5A, SRSF3, CST6, XYLT1, SMNDC1, MPC1, RBL2, PDP1, GJA1, MAK16, DDX3X, HECA, COL6A1, CBFB, MAPK1IP1L,
CTSK, CHORDC1, OAT, KLF10, MFHAS1, MAP3K3, UBR2, NPL, PPFIBP1, SC5D, CD52, HMBOX1, FAM3C, GFPT2, ANKH, CSGALNACT1, LTN1, CD2AP, CD74, OSMR, GOLGA8A, KCTD9, GEM, DCAF16, RPL34,
UBE2W, GNPTAB, LYPLA1, PPARD, FKBP1A, ASF1A, EVI5, ATP6V1G1, GCNT2, PTGES3, DCT, DEK, ZNF266, DSG2, STXBP3, UBE2E1, HIPK1, MORF4L1, GREM1, EP300, LRRC40, TNKS2, FYB1, RAB5B, UBXN2B,
SMPDL3A, MFSD1, AP5M1, RB1CC1, UBE2D1, PDZRN3, ARHGEF12, PGK1, PRKAR1A, KLHL3
